Gene set: BRD-K09951645_dabrafenib_HT29_24_h_1.11_um
Species: Homo sapiens
Database: Harmonizome dataset LINCS L1000 CMAP Signatures of Differentially Expressed Genes for Small Molecules
Set type: small molecule perturbation
Association: gene-small molecule associations by differential expression of gene following small molecule perturbation
Measurement: gene expression by L1000 assay

Increased expression (101):
1060P11.3, ACSM3, AHCYL1, AMACR, ANKRD10, ASAP2, BASP1, BEX1, BTG1, CAPG, CBLB, CCDC92, CCNG2, CEBPA, CLIC3, CLINT1, CTSA, CYBA, DEFB1, DNM1, DYNLRB1, ERBB3, F13A1, FOXO3, FOXO4,
FUCA1, FZD6, GLRX, GOLM1, GOLPH3L, GPATCH8, GRAMD2B, GSN, H2AC6, H2BC5, HBP1, HLA-B, HLA-C, HLA-E, HLA-F, HLA-G, HMOX1, HTATIP2, IDS, IFI6, ISG15, KLF5, KLHL24, LAMP1, LCN2,
LITAF, LY75, MAF, MAGED2, MAOA, MEIS1, MGST3, MVP, NEAT1, NEU1, NPC2, NPIPB3, NRIP1, NUPR1, ORAI3, PBLD, PBXIP1, PDCD4, PDZK1IP1, PIK3C2B, PIK3IP1, PTCH1, QPRT, SCAND1, SCGB2A1,
SDC4, SELENOP, SH3BGRL, SLC26A2, SLC2A10, SLC67A1, SMAD3, SOX4, SPINT1, SQSTM1, TAPBP, TMC5, TMEM59, TNFSF10, TOX3, TPP1, TSC22D3, TST, TUBA1A, TXNIP, UCP2, VAT1, WASHC3, WDTC1, WFDC2,
YPEL5

Decreased expression (128):
ABCE1, ACTC1, ADH1B, AGPAT5, ALDH1A3, AMD1, BIRC5, BOP1, C1QBP, CCL19, CCNA2, CDC20, CDC6, CDK1, CEMIP, CENPU, CHEK2, CPE, CRYAB, CSE1L, CXCL12, DBF4, DDX10, DDX21, DDX39A,
DES, DIPK1A, DKC1, DKK1, DNAJC9, DPH2, DPT, DTL, DUSP2, EFEMP1, EIF1AX, ELOVL6, ENO1, EREG, FABP5, FABP7, FAM216A, FEN1, FGFBP1, FOSL1, FST, GINS2, GRPEL1, GRWD1, GTPBP4,
HPRT1, HSP90AA1, HSPA8, HSPD1, IER3, IPO4, IRF8, KPNA2, LAP3, LBR, LCK, LTF, MAD2L1, MAK16, MAL, MCM10, MCM4, MCM6, MCM7, MRPL3, MRTO4, MYC, NDUFAF4, NELL2, NFIB,
NME1, NOLC1, NOP16, NOP56, NPM1, NPM3, NPY1R, NRN1, NUP85, ODC1, P2RX5, PAICS, PDLIM3, PHLDA1, PHLDA2, PLK1, PLN, PNO1, POLE2, POLE3, POLR1G, POLR3G, POSTN, PRIM1, PSIP1,
PUM3, PUS7, RANBP1, RFC2, RFC3, RIOX2, RPP40, RRM2, RRP15, SACS, SLC27A2, SLN, SNX10, SRM, SRPX, SRSF2, SUV39H1, TFRC, TIPIN, TMEM158, TNC, TPM4, TRBC1, TRIP13, TYMS,
UBE2S, WDR12, YRDC
